Set: 24hr hydroxyzine
Species: Rattus norvegicus
Database: Enrichr library TG GATES 2020
Set type: genes differentially expressed in rat or human cells and tissues after a compound
Resource: https://toxico.nibiohn.go.jp/english/

Genes (90):
Gstm3, Mmgt1, Xpnpep2, Ppp2r2a, Armc9, Alcam, Ephx1, Adh1c, Krt10, Sqle, Scd, Cyp3a23-3a1, Por, Inhbe, Tnfrsf9, Procr, Cyp8b1, Ugt2b1, Abcc8, Gsta3, Cldn10, Rarb, Acat2, Rtel1, Tmem268,
Sgpl1, RT1-T24-4, Plaat3, Acsl5, Prkag2, Slc2a5, Me1, Cers6, Cib2, Gpam, GM14744, Mtmr7, Nectin2, Rab40b, Fhip2a, Steap3, Clca2, Gadd45b, Bcl3, Adgrv1, Idi1, Tsc22d1, Crebl2, Tmem144, A2ml1,
Aldh1a1, Pklr, Rt1-ec2, Enc1, Eif3a, Aldh1a7, LOC134484068, Aldh1b1, Cyp3a18, Fabp5, Tom1l2, Vav2, Igf2bp3, Alas1, Cyp26a1, Duoxa1, Irx1, Atp2b2, Rtp4, Akr7a3, Ca3, Cyp51, Hsd17b7, Aacs, Lgsn,
Gsr, Scnn1a, Slc4a1, Cyfip2, Stbd1, Ubd, Pigv, Rprm, Slco1a4, Inmt, Nutf2, Klrg1, Abcc3, Thrsp, Dhcr7
